# CPC006 MCF7 6H-mln2238-10.0

Organism: Homo sapiens
Source: Enrichr library LINCS L1000 Chem Pert
Set type: genes differentially expressed after treatment with a drug or compound
Resource: https://clue.io/

Up-regulated or higher (104):
- ABAT (4-aminobutyrate aminotransferase)
- ABCA1 (ATP binding cassette subfamily A member 1)
- ACTG1 (actin gamma 1)
- ADAM10 (ADAM metallopeptidase domain 10)
- ADH5 (alcohol dehydrogenase 5 (class III), chi polypeptide)
- ALDOB (aldolase, fructose-bisphosphate B)
- AMT (aminomethyltransferase)
- AMZ2 (archaelysin family metallopeptidase 2)
- ANKRD12 (ankyrin repeat domain 12)
- ANXA2P1 (annexin A2 pseudogene 1)
- ANXA2P2 (annexin A2 pseudogene 2)
- AP2S1 (adaptor related protein complex 2 subunit sigma 1)
- APOE (apolipoprotein E)
- ARL4A (ARF like GTPase 4A)
- ASRGL1 (asparaginase and isoaspartyl peptidase 1)
- ATP6V1E1 (ATPase H+ transporting V1 subunit E1)
- B3GALT1 (beta-1,3-galactosyltransferase 1)
- BATF (basic leucine zipper ATF-like transcription factor)
- BCAT2 (branched chain amino acid transaminase 2)
- BNC2 (basonuclin zinc finger protein 2)
- C11ORF48
- C3 (complement C3)
- C5 (complement C5)
- C6orf62 (chromosome 6 open reading frame 62)
- CARMIL1 (capping protein regulator and myosin 1 linker 1)
- CASKIN2 (CASK interacting protein 2)
- CCL25 (C-C motif chemokine ligand 25)
- CD40 (CD40 molecule)
- CD81 (CD81 molecule)
- CDHR1 (cadherin related family member 1)
- CENPC (centromere protein C)
- CEP76 (centrosomal protein 76)
- CLDN7 (claudin 7)
- CLN3 (CLN3 lysosomal/endosomal transmembrane protein, battenin)
- CNTN1 (contactin 1)
- COG7 (component of oligomeric golgi complex 7)
- COX16 (cytochrome c oxidase assembly factor COX16)
- CRTC3 (CREB regulated transcription coactivator 3)
- CRY2 (cryptochrome circadian regulator 2)
- CYP2J2 (cytochrome P450 family 2 subfamily J member 2)
- CYP2W1 (cytochrome P450 family 2 subfamily W member 1)
- DCAF10 (DDB1 and CUL4 associated factor 10)
- DGCR11 (DiGeorge syndrome critical region gene 11)
- DICER1 (dicer 1, ribonuclease III)
- DLGAP1 (DLG associated protein 1)
- DTL (denticleless E3 ubiquitin protein ligase adapter)
- ECD (ecdysoneless cell cycle regulator)
- ELAC2 (elaC ribonuclease Z 2)
- ELAVL2 (ELAV like RNA binding protein 2)
- ENC1 (ectodermal-neural cortex 1)
- EP300 (EP300 lysine acetyltransferase)
- ERGIC3 (ERGIC and golgi 3)
- ERLIN1 (ER lipid raft associated 1)
- ETV2 (ETS variant transcription factor 2)
- FBL (fibrillarin rRNA 2'-O-methyltransferase)
- FBXL12 (F-box and leucine rich repeat protein 12)
- FERRY3 (FERRY endosomal RAB5 effector complex subunit 3)
- FIS1 (fission, mitochondrial 1)
- FOXRED2 (FAD dependent oxidoreductase domain containing 2)
- GPC1 (glypican 1)
- GRID2 (glutamate ionotropic receptor delta type subunit 2)
- HCRT (hypocretin neuropeptide precursor)
- HERC6 (HECT and RLD domain containing E3 ubiquitin protein ligase family member 6)
- HNF4G (hepatocyte nuclear factor 4 gamma)
- HOMER2 (homer scaffold protein 2)
- HSD17B11 (hydroxysteroid 17-beta dehydrogenase 11)
- HSP90B1 (heat shock protein 90 beta family member 1)
- HSPH1 (heat shock protein family H (Hsp110) member 1)
- IGHM (immunoglobulin heavy constant mu)
- KCNF1 (potassium voltage-gated channel modifier subfamily F member 1)
- LOXL1 (lysyl oxidase like 1)
- MAIP1 (matrix AAA peptidase interacting protein 1)
- MELK (maternal embryonic leucine zipper kinase)
- MPC2 (mitochondrial pyruvate carrier 2)
- MVB12B (multivesicular body subunit 12B)
- PKP3 (plakophilin 3)
- PTK2B (protein tyrosine kinase 2 beta)
- RITA1 (RBPJ interacting and tubulin associated 1)
- SH3BP5 (SH3 domain binding protein 5)
- SLC27A3 (solute carrier family 27 member 3)
- SLC35A1 (solute carrier family 35 member A1)
- SMG7-AS1 (SMG7 antisense RNA 1)
- SMNDC1 (survival motor neuron domain containing 1)
- SPACA9 (sperm acrosome associated 9)
- ST18 (ST18 C2H2C-type zinc finger transcription factor)
- STIMATE (STIM activating enhancer)
- STK25 (serine/threonine kinase 25)
- STXBP1 (syntaxin binding protein 1)
- SYNGR3 (synaptogyrin 3)
- TMEM258 (transmembrane protein 258)
- TRIM13 (tripartite motif containing 13)
- UBE2C (ubiquitin conjugating enzyme E2 C)
- UBE3B (ubiquitin protein ligase E3B)
- UBQLN2 (ubiquilin 2)
- VWA7 (von Willebrand factor A domain containing 7)
- ZNF586 (zinc finger protein 586)
- ZSCAN18 (zinc finger and SCAN domain containing 18)
- ZSCAN2 (zinc finger and SCAN domain containing 2)
- ZSCAN5A (zinc finger and SCAN domain containing 5A)
- ZSWIM1 (zinc finger SWIM-type containing 1)
- ZWILCH (zwilch kinetochore protein)
- ZWINT (ZW10 interacting kinetochore protein)
- ZXDB (zinc finger X-linked duplicated B)
- ZXDC (ZXD family zinc finger C)

Down-regulated or lower (92):
AANAT, ACOX1, ADAM5, ADAR, ADCY9, ADD3, ADO, AFF1, ALDH9A1, ALDOA, ALDOC, ASB1, ASB8, ASMT, ATF5, ATP8B2, ATXN2L, BCL6, BCL7C, BMAL1, CALD1, CCDC33, CCDC40, CCND2, CD3G,
CD63, CD80, CEACAM7, CLEC1B, CMA1, COL4A3, COPB2, CPSF7, CTAG2, DENND3, DNAJA2, DPT, DPY19L2P2, DUSP7, EBP, EFCAB14, EI24, EPB41L4B, FASTKD2, FBXO11, FERMT2, FMO2, FN3K, GATA3, GLRA2,
GLRX3, GPAA1, GPR135, GPR161, GPR88, GRK3, HARS1, HNRNPL, HTR5A, IKBKB, JMJD6, LINC01565, LRPAP1, MYL9, NALF2, NPRL3, P4HA2, PCM1, PRAMEF11, PRAMEF12, PRUNE1, PSME2, QTMAN, RAB31, REEP4,
SGF29, SPAG7, STAT5B, TAX1BP1, TRAM2, TRAPPC6A, TUBB6, TXNL4B, WIPF2, WNT7A, WSB2, ZNF839, ZNHIT2, ZPBP, ZSCAN12, ZSCAN16, ZYX
